Genetic Non-Small P53R172H Krasg12D GSE51144 1
Mus musculus, Enrichr library RNAseq Automatic GEO Signatures Mouse

Study: GSE51144
Set type: genes differentially expressed between conditions of a GEO RNA-seq study

Up-regulated or higher (250):
AC152063.15, Ace2, Acoxl, Acp5, Acsl4, Adcyap1, Adora1, Adss1, Akap7, Amdhd2, Ankrd37, Apob, Areg, Arf6, Arg1, Atox1, Atp13a4, Atp1b1, Atp6v0d2, Atp6v1g3, B3gnt7, Bcl2a1a, Bcl2a1b, Bcl2a1d, Bex3,
Bnipl, Brd7, Bspry, Btnl4, Btnl5-ps, Btnl6, C6, Ca13, Ca8, Capg, Cblc, Ccdc83, Cd14, Cd177, Cd200r4, Cd68, Cdkn1a, Cebpa, Ces2c, Ch25h, Chil3, Cib2, Cldn3, Cldn4, Clec7a,
Clip4, Cox6a2, Cox7b, Csf2rb, Csf2rb2, Cstb, Ctsc, Ctsd, Ctsq, Ctss, Ctsz, Cwh43, Cxcl15, Cxcr1, Cyp21a1, Cyp4a12a, Dkk2, Dmkn, Dsc3, Eeig2, Egfl6, Lbp, Elf3, Elfn2, Eln,
Elovl1, Epha7, Epn3, Ereg, Etv4, F10, Fabp5, Fam162a, Fcer1g, Fetub, Fpr1, Fpr2, Frk, Fut1, Gapdh, Ggt5, Gins2, Gja1, Gjb1, Gjb4, Gkn1, Glrx, Gm10157, Gm12254, Gm13453,
Gm15725, Gm29216, Gm43833, Gm6166, Gmpr, Golm1, Gpnmb, Grb7, Gvin1, H2-DMb1, Hcar2, Hk2, Hnf1b, Hnmt, Hook1, Hpn, Hsd17b2, Igf1, Il18, Il1rn, Inhbb, Itga7, Ivl, Kcnj2, Kcnk1,
Kctd1, Klc3, Klk13, Kng2, Krt23, Krt6a, Lad1, Lamp3, Lcn2, Lpcat1, Lrg1, Lrrc8c, Ly6d, Ly6g6e, Ly75, Lyz3, Mab21l3, Maff, Mal, Mapk13, Mapkapk3, Marco, Mbip, Mcemp1, Mcpt2,
Mcpt8, Mob3b, Mpeg1, Mpzl2, Ms4a8a, Mt1, Mt2, Myh13, Myh7, Nab2, Nabp1, Naip2, Napsa, Nek6, Nhp2, Nipal1, Noxo1, Npc2, Npy2r, Ear2, Nuf2, Ovgp1, Pals2, Parm1, Pcdhga8,
Pde7b, Pfdn1, Pgcka1, Phgdh, Plek, Plet1, Plpp2, Ccn3, Pmepa1, Ppp1r14b, Prelid1, Prmt8, Ptgr1, Pthlh, Ptpn2, Ptprn2, Rab15, Rab25, Rab27a, Rab27b, Rai14, Rap1gap, Rasl11a, Retsat, Rims1,
Rnf5, Rpl23a-ps3, Rpl36al, Rps27a-ps3, Rpsa-ps10, S100a14, S100g, Scamp1, Serpinb5, Serpine2, Sfta2, Sftpa1, Sftpb, Sftpd, Spp1, Slc12a2, Slc26a9, Slc34a2, Slc35f1, Slc37a2, Slco4c1, Snx7, Soat1, Spred1, Sprr2a1,
Sprr2a3, Srd5a1, St14, St8sia6, Stk39, Sult2b1, Tbc1d2, Tc2n, Tceal9, Me1, Tgm1, Tgoln1, Tlr2, Tmem213, Tmprss4, Trf, Trim29, Ucp3, Urah, Vcpkmt, Wfdc10, Wfdc21, Wfdc3, Zdhhc3, Zmat4

Down-regulated or lower (250):
6430548M08Rik, Aatk, Abca5, Ace, Ackr4, Ackr5, Adarb1, Adcy9, Adgra2, Adgre5, Adgrg6, Adgrl3, Adrb1, Adrb2, Aff3, Alas1, Alox15, Amotl2, Ankrd44, Anks1, Antxr2, Arap3, Arhgap23, Armcx2, Asap2,
Bnc1, BC067074, Bmp6, C1rb, C1s2, Calhm2, Card10, Caskin2, Cbx7, Ccm2l, Cd300e, Cd93, Cdc42ep1, Cdh13, Cdkn1c, Ces1d, Ces1f, Clstn2, Cntfr, Col4a5, Coro2b, Crb2, Cry2, Csf1, Cybrd1,
Cyp4f18, Dchs1, Ddah1, Dennd2a, Dennd4a, Dennd5b, Dipk2a, Dll4, Dpysl5, Dstyk, Ece1, Edn1, Efnb2, Ehd3, Eng, Enpp2, Ephb4, Esm1, Espn, Esr2, F5, Fam107a, Fbln2, Fcmr, Fgfr4,
Flrt2, Fmo1, Fmo2, Fmod, Frmd4a, Gas1, Gata2, Gata3, Gata5, Gfi1b, Gfod1, Glb1l2, Glb1l3, Glis2, Gm13394, Gm28661, Gm9923, Gnao1, Gpam, Gpc3, Gprc6a, Grin2c, H2-Q1, Heph, Hey1,
Hhip, Hmcn1, Hspa2, Hunk, Igfbp5, Il6ra, Inpp5k, Insyn2a, Itgam, Jcad, Kank4, Kcnk3, Kctd12, Kif26a, Kif26b, Kit, Klf15, Klra8, Lfng, Lipg, Lrrn4, Lrrn3, Map4k2, Mfap2, Mras,
Msln, Mtcl2, Muc16, Myzap, Nav1, Nbeal2, Ndst1, Ngp, Nhlrc2, Nipa1, Notch1, Notch4, Npr2, Nrcam, Nt5dc2, Ntn1, Ntng2, Nxpe3, Olfm2, Pakap, Pcdhga4, Pcnx1, Pcsk5, Pde3a, Pdgfa,
Pdzd2, Peak1, Pear1, Per3, Pet117, Phlpp1, Pianp, Pkhd1l1, Plce1, Plekhg5, Plod2, Plvap, Plxna1, Plxnd1, Pon1, Ppp1r13b, Ppp2r2c, Prdm8, Prickle2, Pkd1, Ptpn14, Pxdn, Tns1, Rapgef2, Rapgef3,
Rasal2, Rasgef1a, Rasgrp2, Rgs3, Rgs9, Rhpn2, Ripor1, Rtkn2, Rusc2, Ryr2, Sash1, Satb1, Scarf1, Scn5a, Sell, Sema3g, Sema6d, Serpina3i, Sfrp2, Sh2d3c, Sh3rf2, She, Sipa1, Sipa1l1, Slc12a5,
Slc12a6, Slc4a1, Slco2a1, Smad6, Smurf2, Sox13, Sox17, Specc1l, Spn, Spock2, Sptan1, Stab1, Stard8, Stard9, Ston1, Stxbp1, Sulf1, Sun1, Taok2, Tbkbp1, Tef, Tgfb2, Tjp1, Tnn, Tor3a,
Tox2, Tppp, Trav10d, Tril, Trim35, Trp53, Trp53bp2, Tspan15, Ttyh3, Unc79, Upk3b, Vegfa, Vegfd, Vwf, Wif1, Wnt10b, Wnt3a, Wwc2, Zbtb16, Zbtb4, Zeb1, Zfp503, Zfp697, Zhx3, Zyx
